RPS6KB2 knockdown 96h A375
Homo sapiens, Enrichr library L1000 Kinase and GPCR Perturbations

Set type: genes differentially expressed after knockdown, knockout, mutation or overexpression of the named gene
Resource: https://clue.io/

Up-regulated or higher (300):
HYAL4, PCNT, KCTD13, PDPN, TESK2, MAPKAPK5-AS1, CSN3, KDM8, WDR73, CFAP46, DUSP14, CEP290, CLUH, KIR2DL3, B4GALT2, EVC, SAT1, SEPTIN2, AGK, CHD7, MDN1, ZNF135, KCND2, HPS6, NOTCH1,
EFNA2, ACAT1, ICAM3, XKR8, IBTK, SLC2A8, ANGEL2, RPL35A, KREMEN2, PHF14, CLCN4, RPL7A, PUS1, TNNT2, SEMA4F, HINFP, CCNJ, PCDH11Y, IGKC, PRL, TWNK, RPL23AP7, OGFOD1, ZNF696, PTCD1,
PTPRT, RNF41, HSBP1, ZNF576, CD22, PRDM10, NT5C2, MAP2K5, NYX, ZNF506, FHIT, BTF3, G3BP2, TARS2, ZNF574, TNK2, MASP2, N4BP2L2-IT2, FOXO4, MRNIP, NOP16, RPL27A, ALPK1, SLC24A1, NLGN4Y,
PRKRIP1, LSS, LTN1, ZNF292, IL12A, PRDM12, SSTR3, DCAKD, BCL2, TRMT1, RPS13, HESX1, MAML3, RPS6KA6, DUSP8, MTUS2, PODNL1, FUT2, CDH15, FGD2, GTF2E1, RAB13, BABAM2, OR2J2, HES2,
NACA, AQR, LOC399491, VPS37C, GPR21, RAD50, EXOG, ULK2, UTP14A, FKBP6, GPRC5D, CHEK2, HS1BP3, TAS2R4, FBXW7, PI4K2A, RPIA, GCC1, KCNMB3, GPR12, MGAT2, RPL10, LOC100272216, HOXA7, HAP1,
PYHIN1, TAF1A, ABCA4, CCKBR, GID4, EPB41L5, DCAF4, SUGP1, APCS, GNA12, MORF4L2, SCAMP1, CYRIB, DPM3, HOXA4, EEF2KMT, PSG2, GLRB, GSTCD, KRT35, INTS7, GALR1, PRAMEF11, REG1A, USP46,
LIAS, LOC100499177, OR7C1, ZNF154, MATN3, GSPT1, RACK1, RNASEH2B, JUND, METTL2B, RPL28, ZNF778, CRYGD, TMEM123, WDFY3, MECR, UMPS, RBM26, IFT56, PTPN6, KRT75, ANAPC1, PLCL2, SNU13, SNX29P2,
MRPL19, KCNB2, KLHL25, SPTBN5, RGS7, TRMT9B, MMADHC, VPS39, SAMD4A, URB1, DPF3, ACSBG1, SH3GL1, RPL15, C5, NOL8, DDX18, RPL5, ZNF7, CACNA1S, ENGASE, OR1A1, ARAP2, AFF2, C11ORF48,
RNF103, B3GALT2, MED17, QRSL1, PABPC4, TRAP1, TRMT2B, NOP14, SLC25A10, PGAM1, UBE2N, ADD2, FCGR1A, GEMIN7, IRF2BP1, LRRN2, PSMB8, HEATR1, HLX, PMPCA, TIMM23, TXNL1, QSER1, PTH, COL9A1,
BAIAP2, RNPS1, ATP8B1, POLL, GEMIN6, DHX29, HCG4, METTL5, CD248, ZNF175, HSPA14, YY2, FLJ11710, SDHB, NOX3, NPDC1, ZNF675, PPAN, UNC45A, FIBP, PHLDA3, DRD4, GPR3, GRIN2A, GPER1,
DTNA, NAT9, WNT1, HOXD9, ZNF79, ZNF589, FLJ42627, SLC25A23, CADPS, PTPRN2, COQ7, RPS19, PNN, SLC6A2, TRMO, IFFO1, CRISP1, ATG4A, ZZEF1, LINS1, PRKY, GPR75, RGS12, NCBP1, EXOSC2,
SEC11A, ZNF16, HRH2, CRYBB2, AKAP8, COX10, HEXA-AS1, RPS28, REN, MICOS10P1, TUB, POM121, TRHR, ADAMTS13, KXD1, OBSCN, ATP5F1D, HRC, TSC22D4, ZFHX2, MTF1, ARNT, SYCE1L, C6orf62, PCYT2

Down-regulated or lower (300):
SNX11, DSG2, WWTR1, LGALS13, SLC6A8, CYP19A1, RHOG, RNF19B, NRP2, ACOX2, TPRA1, OLFML1, PRSS21, CASP6, MGAT3, ILK, HLA-C, PTPN12, PBXIP1, SAC3D1, ASB4, PCYT1B, FGF23, DPEP2, ATXN3L,
ADAMTS7, GOLGA8G, MXD3, FAM182B, CSRP1, KIF1C, B2M, BRD7, B3GALT5, FOXE3, RSPH14, CORT, SSH1, ERC2-IT1, GRIP1, IL12B, MAN1A2, VENTXP1, ZNF200, GAGE3, DBH, HFE, OGG1, IFNW1, HOXD13,
GPR31, GABRA6, LRP12, ISL1, CTSL, EPOR, SUPT20H, SLC33A1, ARSA, SEMG2, LOC257152, XDH, DLGAP2, KBTBD2, DPF2, IL22, UNC5C, ZNF821, UBE2L6, ACAP1, TNFRSF8, VIPR2, PPP2CA, MAGEB4, DNM1,
CDH8, RFC5, PAFAH1B1, SP100, FGF3, SIGLEC1, NR1H2, RASA1, EIF4ENIF1, SLC37A4, PAFAH1B2, ANKFY1, CCK, TMEM94, BMP10, VPS28, CLIP3, CPA1, PARVB, SYT13, IL27RA, GSK3A, TUBB4B, WASL, DUSP22,
AGXT, ESRRB, SLC9A3, CRX, SCPEP1, ATP6V1H, ASRGL1, RPL32, GPC1, SC5D, LOC100507164, PIN1P1, CFH, SLC39A2, PSMB4, CYBA, VCPIP1, CDC42, BFSP1, NCAPH2, WNT6, SIX6, NDUFAF5, BLVRA, F2RL3,
PHAF1, ALDH3A2, AP1B1, IGF1R, SORT1, LASP1, TKT, TTLL3, RARS2, RPLP1, CFAP410, LPAL2, ACTL6B, SNTB1, CLCN1, POU3F3, REEP5, CHRNE, HMGB3P1, GABPB1, GPD2, DHPS, TCP10L3, ETV5, RNF2,
BICRAL, PRKN, MYO16, TMEM14A, SOS2, LRP1B, PARP2, CDCA8, TACSTD2, KIAA0040, TNFRSF25, MAN1B1, SETD4, IFIH1, CDK5RAP2, ARHGAP12, HSD17B4, KDM5B, JPH3, GRM7, POLR2K, EPHB3, MDFIC, RNF40, PPP2R3C,
KRT83, PPP1R37, HRAS, ERMAP, FAM186A, SIL1, TACR3, PLK1, RBMY2FP, ZNF407, MBOAT7, HTR6, NCKIPSD, RALB, PATJ, AMELY, MGAT4C, NMT1, BST2, SYT5, ELAVL4, IL4, PDHA2, CORO2A, FOXD2,
CLCC1, NTRK1, RGR, OTULINL, SLC9A7, CLIC4, EMC3, AVPR1A, HSPA6, ZNF343, SYT11, NCAPG2, TOM1, ITGB1, AMOT, GRID2, MOB4, SMC1A, TBXAS1, ZNF41, RPS6KA1, NELL1, SLC17A4, IQSEC2, DRD3,
RPP30, GABARAPL1, EYA4, FAM114A2, FOCAD, N4BP2L1, POLD3, ECHDC3, PPP4R2, QPCTL, GSTT4, GAPVD1, CLSTN1, TLR6, CASD1, FBXL2, GTPBP10, MAST2, CYLC2, CSNK1A1, BCAS4, MED4, SLC17A7, PAK1, UQCR10,
COL19A1, SKP1, USP27X, PCYOX1, ADAM22, LRRC42, MMP11, MED21, AHCYL2, TRIP4, SENP7, LOC100093698, NCOA3, NRG2, EDEM1, SLC8A2, TGFB1, KPNA3, P2RX2, IGHV5-78, FLT3LG, LOC100506469, SMG7-AS1, RGS16, ORC2,
C1orf159, NECAB3, ATF2, CA7, TRIM62, NEDD8, UFC1, TADA3, SNTA1, STAM2, ZNF85, ZNF428, ACSM1, COPB2, AVIL, ADAM19, RAB4A, SMOX, KNL1, PBOV1, BMP3, ZBTB22, ASIC2, AANAT, MOG
